# BRD-K50700697

Organism: Homo sapiens
Source: Harmonizome dataset LINCS L1000 CMAP Chemical Perturbation Consensus Signatures
Set type: small molecule perturbation
Association: gene-small molecule associations by differential expression of gene following small molecule perturbation
Measurement: gene expression by L1000 assay

Increased expression (209):
PIGB, RAD52, LARS2, SLC25A6, PPCDC, OR2J3, ICE2, COQ2, ACOXL, TUBGCP3, AP4E1, SNHG20, ZNF613, ABCC9, IL9, KPNA5, MAGEC2, KLF3-AS1, CSGALNACT1, CNTLN, LEPROT, LGSN, LNPEP, PDX1, GRAP,
UBASH3A, ZBTB25, SLC37A4, CEP290, PRDM11, SHCBP1L, SOCS2, DUT, MYO5C, RAB11FIP2, EPN3, ENTREP2, CD1E, ZNF696, TUBGCP5, RAB40A, PCCB, SPDL1, METTL1, INTS14, IL12B, MCM3, WDR76, RFC3, ZNF692,
USP3, UTRN, COCH, P2RY1, MCF2, BRD7P3, TBL1X, TCF12, NBN, BMAL2, TRMT44, UPF2, NDUFAF1, GIN1, LBR, ACOT9, IVD, FOXE3, ZNF711, RAD54B, MACROH2A1, PMS2P3, NUBPL, PGK2, ACTR8,
TRMT9B, MTNAP1, RFX7, ALOX15B, GAPDHS, PHB2, HOXD9, LSP1, SLC27A3, TFDP1, RAD51C, ZNF234, ZFYVE9, SOX30, HOXA10, MRPL36, OR51E2, FNDC8, ADGB, POLE2, RDH11, RXRA, PALS1, AFDN-DT, USP25,
SORD, MNS1, ADAM2, CAPN11, TZMP1, SESN1, C3orf36, EXOC6B, CHAF1B, ZNF133, WDR73, FANCI, HAVCR1, RPS9, CYP19A1, DCTD, ADSL, MCM3AP-AS1, FIS1, H2BC13, NUDT13, CHST12, SEPTIN8, WDHD1, CPLX2,
PRELP, MRPL46, DPEP3, GPR4, CMTR1, PSME1, DTWD1, PGM5, SMC4, EPM2A, ERAP2, KIF24, NR2F2, PSME2, TRAIP, MROH9, KIF14, LARS1, ACP6, FBXO24, TMEM158, INTS13, PHKB, PDE4D, RPUSD2,
TNPO2, TTC12, EPHA7, INHA, CCDC51, AP5S1, ATP5F1A, FBXL7, EFCAB6, CT62, HOXA11, USP32, FAM216A, PPM1D, UEVLD, ADGRE1, NUDT6, AFG2B, POLR3K, PKD2L2, TBL2, SLC35E3, HSF2BP, SLC25A23, THOC5,
KNL1, NUBP2, CA6, PCDH9, KLHL4, ZZZ3, AVPI1, INTS8, MAK, CDH8, GPSM2, EXO1, CRADD, IL18, DNAJB12, CREB1, ALKBH4, DZANK1, SPAG1, CFAP43, SNRPB, BRDT, ANKRD7, SAXO6, FBXL8,
DAPK1, COMMD4, PPWD1, PPT2, IL4, ZSCAN16, CEP350, RNF17, POLR2F

Decreased expression (169):
DDR2, SERPINH1, CRMP1, COL6A1, C4BPA, SPARCL1, RCAN2, THNSL2, SOCS1, C5, AZGP1, AGTR1, SERTAD3, ELMO3, PLA2G4C, RAB6B, CDV3, AVL9, PIP, COX7A1, ARID5A, CAMTA1, PAMR1, SRPRB, RND3,
TPST2, COL6A3, CHORDC1, KRT75, XBP1, GOLIM4, NTRK2, HSPB8, RALA, HBB, MLEC, AGT, EFHD1, CCL21, CD72, HSPH1, CLN8, S100A9, FGF9, CFB, AQP1, LGMN, TBCB, TRIM31, CCDC68,
ASS1, SLC16A8, BMP2, ZFP36, IGFBP5, RAB17, C2, TSN, FOXK2, GTF2E2, TP53BP2, ATP1A1, CADM3, SERPIND1, HNRNPA3, WNT11, AVPR1A, CD180, MARCHF1, TSC1, ARMCX1, ITIH2, OLFM1, MAP1A, PRDM2,
CDK14, PARL, CRABP1, ITIH3, HECTD3, PEF1, KIF5A, BCL2, RGS4, SOWAHC, HSPA5, NKAIN1, HADHB, SVEP1, PCOLCE, SETX, SEL1L3, H2BC5, MIER2, SYN1, PRSS12, MAPRE2, AFTPH, F2RL2, MAN1C1,
STUM, PTPN6, SUSD6, SLN, CLCNKB, SPRY2, NFASC, SLC16A2, OLFML1, DRC4, DAB2, EGF, TRH, SERPINI1, DERL2, CD3D, MPPED1, SEMA5A, NMRK1, TSR2, AP2A2, RNMT, ASB1, MYH7B, PTPRT,
LGALS4, FOXI1, SLIT2, HOXA5, DDAH2, COL5A3, TMEM120B, CBLN1, CFHR2, KCNN1, GOT1, EZR, PAPSS2, SARS1, POU6F1, COL5A1, PRCC, HPX, SPRING1, ZBTB18, ITGAV, TLR2, TMEM176A, WBP2, HNRNPH2,
OGFOD1, PEBP1, ENDOD1, ANKRD49, F8, ATP2A3, SERPINF1, ACTC1, DPY19L1, SPAG7, CDK2AP2, MCUR1, MAGED2, TUBB3, DCTN5, SKAP2, HOXB2, MYBPH, TMBIM6
